NR0B1 knockdown 96h HT29
Homo sapiens, Enrichr library L1000 Kinase and GPCR Perturbations

Set type: genes differentially expressed after knockdown, knockout, mutation or overexpression of the named gene
Resource: https://clue.io/

Up-regulated or higher (300):
IRF2BP1, KRT75, STRN, DKFZP434A062, CACNA1B, BAK1, MAP1A, MINK1, ST20, UBXN2B, SERPINA3, CYP2C8, FANCA, ZKSCAN3, TRPV5, DNAJB12, KCNIP2, LCK, ZNF263, TRMU, POMZP3, EAPP, CDH3, HNF1B, NDRG2,
TACR1, ZNF609, RXRB, LAMA1, NIPAL2, S100G, RGS6, SLA, GSTZ1, FAM153A, TNFRSF9, PSME3IP1, CC2D1A, CBLB, DENND1C, INPP5K, PCDHB12, FZD8, IGFALS, RNF126, PLD2, SQSTM1, SLC29A2, GNGT1, DSCC1,
PEF1, SKIC3, TRAPPC6A, NEUROD1, HNRNPH3, GPR37, APOL5, QSER1, CANT1, CENPT, CDKAL1, NOL12, FPR2, SEMA7A, LOC339290, SLC20A2, OMG, HSD17B1, SLCO1B1, H2AC16, NELFE, SDHC, AGAP1, ZNF358, CDH6,
CRYBB2P1, TMPRSS15, STAM2, SPINK4, KLHL28, SSRP1, TXNL4A, MAPK4, SARDH, TTC38, MMP20, BIN3-IT1, DPH2, CLCN7, PML, C11orf16, RPL22, POF1B, ALDOC, CRHR1, PRPSAP1, GPSM2, PLSCR1, PROZ, NOTCH1,
PAK3, TEDAR, L2HGDH, FAM76A, SLC25A20, LCE2B, TMEM63A, LMF2, ESRP2, HRG, CDKL5, INO80B, PLAAT2, CLBA1, ANP32B, APBB3, PPFIA2, PFKFB2, RMI1, LRRC36, ZBTB10, GRM1, MRPS18B, DEF6, C1QTNF1,
IL21, AANAT, IFNGR1, LOC100506571, FMR1, IGHMBP2, SNAP91, LZTS3, FGF18, RPIA, EIF3M, C6orf47, ATF4, DENR, LRRC61, GID4, PCID2, HFE, B3GALT5, MT1G, KLK15, KIAA0319L, SMPD3, TOX4, CBX8,
PREP, ZFPL1, CYP2W1, KLHL26, KCNK5, CMKLR2, MRTFA, TXLNA, TBX10, PRR7, HSF2BP, ERI2, AGRP, HNF1A, SLC25A28, HACL2, PHGDH, HOXA7, OR7A10, SNU13, CD300A, ADRA2C, PRPF6, IBTK, CYP2R1,
SPP1, HR, FTSJ3, PRMT2IP, LARP7, HAB1, LINC01558, INSIG1, FLJ20712, GTPBP1, PRICKLE3, MTHFD2, BBOX1, FRS3, KCNB2, TNPO3, GSK3A, ARF4, NBN, SASH3, EBF2, MTFR1, ARID5B, TXN2, OR3A3,
KRT35, LIPE, TPRKB, KRT83, CFI, POLH, SEPTIN4, HLA-DRB6, TMT1A, CTLA4, APOL2, SLC6A11, GP1BB, NUP42, G6PC1, WARS2, TNS4, THAP7, NDUFAB1, CBY1, SENP2, CSF2RA, DDX49, TSC22D4, DYRK2,
APOOL, SLC6A5, CACNA1E, MPHOSPH6, MOK, HOXA3, AGTR1, TMEM160, MKRN7P, UBFD1, CHRNA10, ATP5MC3, AMN, HTR1A, PAH, LAMB4, GNAO1, PKLR, ATP5PO, PCDHB17P, SLC25A32, PSMC5, PCGF1, CBFA2T2, ITGAX,
SPN, ZBTB7A, HOXB5, PIP5K1A, N4BP3, TSC22D3, THAP11, WDR59, RFPL3, GGTLC2, ACKR5, ARHGEF5, WDTC1, RABEPK, NUDCD3, PCIF1, AZIN1, PRB3, STOM, ATN1, FASTKD4, RNLS, SHC3, VPS45, CD2,
PNPLA3, PRPF4, COLEC12, GRIK5, GPER1, NUBPL, SPRR1B, SORBS3, GORASP2, RHPN1-AS1, GEMIN2, GFER, BCL2L2, MMACHC, ENTPD5, TNFRSF4, UBE2W, VNN1, METTL8, POLE3, DGCR11, LOC399904, TMPRSS2, PDE1B, TRBV10-2

Down-regulated or lower (300):
GAPDH EIF4G2 FOXB1 GLRA1 CD3E BIRC2 PKM SPRED2 EMSY ZNF227 ZNF75D BBS7 ACAD8 REEP5 EFNA2 DLC1 CCR10 PITX2 GAD2 EDDM3A TEX28 RORB ROR1 PRP4K DCP1A
MPL NIN KIF2A NPAS3 HLA-DRB4 SETD2 NT5C AOC2 TRRAP SAE1 LGALS8 LINC00328 GRIA4 SRPRA SPATA6L UBXN7 PPP1R10 MEGF8 SLC22A14 GPR85 PDS5B GPR50 DHX15 DOCK5 RPF1
ADAM7 MYO3A RLBP1 ABTB2 CAMK4 PRRG2 ITGB3 ZBTB43 PTCD3 CPA1 CFP RINT1 RPL13P5 OR1G1 NUP88 TNKS POLR1C SMC1A TNFRSF21 ABHD6 GTF2H1 HIC1 IHH RAB15 SNRNP200
LEP GDF11 DLX2 DCUN1D4 HACD3 SH3BGR ZNF35 PARD6B OAZ2 BAZ2A KDM4D ZNF79 ASTN1 DTL ODF1 GIP CDC20 TLE4 CT62 EFCC1 BTN2A1 RHOBTB2 CBX5 RPL9 RNF40
RBBP9 KCNC3 SVEP1 CDC25B TRAV8-3 ARHGAP24 ADAM23 CCDC87 GABRA6 TPTE KDM3A EXOG PYGO1 SPTA1 RASA3 PTBP1 DPY19L1P1 TPT1 CIITA TSPY1 PDPR NUP85 CDC40 PDYN ZBTB33
SLC9A6 TMOD2 MTF1 AMOT EPPIN IVNS1ABP MCPH1 ANKRD7 TCL6 RPL10 POLR2J MNAT1 SIAH1 OR5I1 INPP1 GABRG3 SMG6 CENPM NCKAP1 DDX19A SH2D1A PDE11A GMEB1 KITLG ELF1
TNIP1 CDC14A TMF1 CD28 ASIC2 CRYGC DDX47 IGHV5-78 PSMB4 XRCC1 SLC9A3 NSDHL TAFAZZIN GBX1 HABP4 DNM1 KMT2A PPP1R2C ICMT VPS26C DYNC1LI1 CEACAM4 KDM5A HDAC4 JPT2
RTF1 AGFG2 PCDHA5 SRGAP2 MAPKAPK2 NPR2 ROS1 CLCNKB RPL19 ADH7 CLCN1 SMCP RARB SLC10A3 GP5 SLC4A8 RAMP3 PIK3R3 SP2 LARP4B CT55 FBLN5 NOL10 RPS10 NLGN1
CACNB4 DGKA ERBB2 N4BP1 RPL24 ABCC10 MFAP3L H3-4 DPY19L2P2 SOHLH2 GPN2 CBL PANK4 WAC TACC1 SLC25A10 IGHG1 AP4E1 CNTLN RLF ASAP1-IT1 SOX30 SCUBE3 ZFY PIAS3
IPO5 SPRING1 EMP1 CLN5 FAM120C SAA3P HGC6.3 HEXB N4BP2L2-IT2 SPANXC PNMA2 NSMCE4A LOC400084 LINC00260 RBMXL2 ALOX12 ZNF257 HMHB1 GPN3 CEP76 NPY2R EXPH5 DIRAS2 MINAR1 ZNF14
MTMR1 PSMD1 SMAD5-AS1 PNLIP TP53AIP1 PRKD1 KBTBD4 CACNB3 CPLX2 USP11 ERN1 CLSTN1 CD80 RUNDC3A TRBC2 KIAA1549L SMG7-AS1 LRRC42 MRPS18C ORC6 RPS6KA1 IST1 DUOX1 HYAL3 RPLP1
OPRM1 PRKRIP1 USP27X ADAM22 WASHC4 RERE INSL3 CEP135 GPR15 AMBN TBX4 RASGRP2 NDOR1 MYEF2 MED31 COA1 EXTL3 UBE2A PAQR4 PANX1 DNM1L HTR1B FASTKD2 PLP2 RPL27
